Gene set: CRCGN016_MCF10A.TP53.M_24H:K22
Species: Homo sapiens
Database: Harmonizome dataset Carcinogenome Chemical Perturbation Carcinogenicity Signatures
Description: furosemide 97.78 um perturbation at 24 h in MCF10A.TP53.M (Carcinogenome)
Set type: small molecule perturbation
Association: gene-small molecule perturbation associations by differential expression of gene following small molecule perturbation
Measurement: gene expression by L1000 assay

Increased expression (11):
- C2CD2 (C2 calcium dependent domain containing 2)
- ZNF586 (zinc finger protein 586)
- SPAG4 (sperm associated antigen 4)
- WFS1 (wolframin ER transmembrane glycoprotein)
- STX1A (syntaxin 1A)
- TSPAN6 (tetraspanin 6)
- CNRIP1 (cannabinoid receptor interacting protein 1)
- TSKU (tsukushi, small leucine rich proteoglycan)
- RRS1 (regulator of ribosome synthesis 1)
- MAP7 (microtubule associated protein 7)
- H1-10 (H1.10 linker histone)

Decreased expression (13):
TXNDC9, DSG2, TSPAN4, ERC2, INTS11, RAD51C, TOPBP1, MT1X, NOSIP, GRN, HEATR1, CLIC4, EIF5B
